Gene set: CRCGN015_HEPG2_48H:L19
Species: Homo sapiens
Database: Harmonizome dataset Carcinogenome Chemical Perturbation Carcinogenicity Signatures
Description: 3,3'-dichlorobenzidine 96.79 um perturbation at 48 h in HEPG2 (Carcinogenome)
Set type: small molecule perturbation
Association: gene-small molecule perturbation associations by differential expression of gene following small molecule perturbation
Measurement: gene expression by L1000 assay

Increased expression (1000):
NUCB2, CDPF1, EGR1, IL4R, CIAO3, FOSL1, LIN37, IER3, DNAJB2, CTSL, TIPARP, SQSTM1, DFFA, JOSD1, TESK1, H2BC21, POLD4, ZFP36, ARHGAP22, JUN, CSRNP2, INPP1, TERF2, OSBPL2, GBA1,
SERPINE1, CHPF2, MAFG, TUBB6, MMRN1, ABHD5, LARP6, DSE, PIK3CA, IRAK3, MAP7D1, FHL2, JHY, UBE2L6, BAALC, PPP2R5E, PPOX, EDN3, SARS1, MEAK7, TXNRD1, ITPKC, THBS3, ARMCX1, KIAA0513,
HTATIP2, UNC13A, FAAP24, CAMTA2, RMC1, CHIC2, ADRM1, TNFRSF6B, VPS37B, UFM1, RRAGC, ISG20, RHOC, CEMIP2, CACNB3, IL15RA, GHSR, NCAN, GABARAPL1, WNT5B, STX12, RGCC, AK5, CLDN7, RAB13,
G0S2, CAPN1, CACNA1C, NT5E, CDCP1, FAM131A, HERPUD1, STX1A, SLC35C1, KLF2, CHAC1, MARK4, HTR2A, NCF2, SQOR, PDGFA, LRP10, ATG2A, CYB5R2, IL6, RUSC2, ZNG1A, KLHL36, UBE2Q1, GPR153,
MAPK12, ICAM5, STAG3, CRYBA4, TRIB1, FRMPD4, ATP6V1H, JCAD, ZNF500, SPINT1, SDF2, TRIM13, SMURF2, PTPRE, STX4, EXOSC4, FGF20, CD9, VNN1, ANGPTL2, PRCC, ATF3, ROBO3, CYBRD1, MBD1,
EVI2A, CAB39L, DDX27, KLF4, PGP, CAV1, SCPEP1, METTL25B, CABYR, ZNF12, ABCA12, NHERF2, LRRK1, STARD3, SLC25A28, HERC2, GBX2, SRI, LDHB, MAPK7, SH3BP5, KIF26B, BZW2, CLDN8, CABP1,
ENTREP2, DGKI, VTCN1, ARAP2, IQSEC2, BAX, ARHGEF18, FICD, FAM174B, EDN1, RHBDF1, FAM90A1, MUC1, CHD6, STX5, RNF25, IL26, DPY19L1, AIRIM, RPS6KA2, CSGALNACT2, TUBA4A, IL36R, IL37, DNAI4,
AQP9, BTG3, LRFN3, WDR7, IER2, ATOSB, SPATA17, PPP1R16B, CD22, TANC2, TMEM184B, ARHGAP32, GPR137B, TP53I3, SLC50A1, KCTD13, BDKRB2, CPTP, INHBA, SOX4, GADD45A, APEX2, PEA15, SCARF1, LHCGR,
RBM15B, ANKRD12, ANXA1, HLA-E, PRDM4, DGKB, ZNF354A, SCN3A, GCG, NACAD, PLAU, UPP1, PARP6, ZNF415, RIC8A, DHX32, TRPS1, TOMM34, PPDPF, OPTN, PLAAT2, PSMD2, RAB11FIP5, FKBPL, ARHGEF4,
SCGB1D2, EREG, IMP4, SP100, C2CD2, S100A6, MTAP, GFM1, ZNF804A, DNAJB9, P2RX3, SPSB1, PLA2G4C, CD2BP2, TSPAN5, REXO2, PRSS8, KRT7, H2BC17, BTC, FOXL2, TAF13, AGPAT4, RAI14, H3-4,
EXOC6B, INSL5, PAOX, GREM1, H2BC11, SARM1, HECTD3, KCNK13, ST14, CEP15, SEPTIN5, PLA2G4A, STRN4, RASGRP3, DNAJC17, DRAP1, PTRH2, TTC4, SLFN12, CAMLG, PSMB9, GCC2, GHRH, WBP1L, MMP2,
CDC42EP2, ZNF80, ZNF81, INHBB, ALOXE3, MZB1, CHMP2B, YTHDF1, EHD4, OR3A1, GTPBP2, FSD1, CAPN11, TRIB3, NRDE2, FAM13C, PHF13, TUBAL3, HLA-B, FMNL3, TAS2R3, PLP2, CLCN7, SOCS2, ANGPT2,
ZFYVE26, FBXL7, ARMCX5-GPRASP2, SMIM44, YPEL5, GSTT2B, CCL7, OR7A10, MPHOSPH6, DDX43, UROD, PRKD2, TIGD6, CTBP2, B3GALT4, TXNL4B, ANO10, TIMP1, ZNF133, IMPG1, NFKBIL1, GRIA3, KERA, TRAPPC14, ELMO3,
CDH9, THEMIS2, PRSS16, RABAC1, FKBP11, AMPD2, RUBCN, LMF1, KATNIP, APOBEC3F, CACNG3, HYI, A4GNT, PRKAG2, GUCA2B, CTDSPL, AICDA, RELA, KIAA0319, ANGPTL4, IRGQ, SYNPO2, PSORS1C1, FBXW7, ZNF780B,
MACO1, HLA-C, KCMF1, SCGB2A1, ITGA5, MAPK13, HPS6, RNF24, CARS1, KLF11, EN1, SLC49A3, TRIM11, SNPH, RTCA, SV2A, ITPKB, ARMCX2, RTN3, ARHGEF5, CLIP4, ZFP36L2, TPH1, SCGB2A2, KCNG2,
STXBP5L, LOC114841035, EPHA7, WDR47, DVL1, B4GALT5, EFNA4, PLA2G7, PTPRN, TSSC4, HSPA1B, MGLL, TSC22D1, IFNW1, FOXI1, SGTA, ADGRL4, PRSS23, HSD11B1, MT1M, ZNF350, SYT13, LY6G6C, DUSP6, ARC,
ARHGEF2, VPS37C, PPP1R10, DOHH, ZNF674, DOK7, STYK1, PARP8, IFNA1, CDR2L, CAV2, GALR1, SLC2A4, CYP27B1, POU6F2, MYH9, DLX5, PRR16, GHR, IFI27, MORC1, SOX1, WBP4, SMG5, B4GALT7,
KHDC1L, PLAUR, SERTAD3, HCFC2, PHF24, TMEM40, WDR13, KCNF1, ARNT2, TTLL7, DNAJC28, FGF9, BAHD1, TNFRSF8, ATG101, IP6K1, EMILIN2, FEZF2, IL17RA, SSX1, WIPI1, AGBL3, TUFT1, BTG1, MPPED1,
NUP58, RNF103, ARL4C, ALDH3B2, ADAM2, EPN2, MSTN, SOX18, FOSB, NABP1, BSN, FAM135A, SLC35G2, CMKLR2, NPDC1, TERF2IP, HDHD5, KISS1, MBTD1, IFT27, DRD1, CORO2B, ZFAND1, ZNF155, RPS6KA6,
ZSWIM8, FOXK2, TRIM3, H2BC15, RGS16, MAGEB4, TMEM132A, SH2B3, MMP17, LRFN4, ZNF225, IER5, SH3GLB1, GPR68, ADORA1, SHC3, TPST2, CLDN14, DIPK1A, MSH4, RAD21L1, CDKL1, SOX12, MLNR, RERGL,
PDCD1LG2, ZNF214, USB1, RCN1, GPR15, PRICKLE3, CRABP2, LCOR, SORCS3, USP29, RTL8A, GNG12, POLL, TEX12, ZNF23, CD2AP, CALHM2, MAGEB3, ZNF668, UCHL1, DDRGK1, CCDC144A, PDE4A, RAVER2, DOC2A,
CEACAM8, BSCL2, ACKR3, VHL, GLRA3, EGR4, CD200R1, CDC42BPA, ZNF79, NOX4, MTMR6, FBRS, B3GALT2, EFNA5, PLA2G2F, ZXDB, CYTH2, LAMB3, CLDN5, BECN1, POU1F1, SERHL2, PRR13, CD37, CHST1,
NRGN, GCM2, IL9, ZBTB3, PIK3IP1, MAP1LC3B, CUEDC1, DEFA4, SOD2, ZNF471, RGS19, MEGF8, ZNF208, MGAM2, ZNF254, CA7, SSTR5, RND3, AIPL1, UBXN1, RHBDL1, PTK6, CALCR, SYP, STK10,
BACH2, GPR75, RASL11B, ZNF234, ELAPOR1, TRPC6, ADAMTS5, CARD9, FAM234B, FGF3, TUT1, PKD2L2, E4F1, PINK1, TPO, CDC34, POU3F4, KATNB1, SYN2, SNAI2, TAF7L, MAG, ARL2BP, TRPV6, ZNF257,
VPS16, RHD, MFSD6, ELL3, MOCS1, CD40, MBOAT2, CDC50B, SEC61G, RO60, FAM3C, LOC100652777, FZD10, N4BP3, RASL10A, ARHGAP25, ADAMTS20, ACAP2, BTBD8, ARMC7, TMEM59, CSF3, DKK4, NEFM, ARHGAP8,
UGT2A1, FLNC, ELMO1, CD55, PTGDR2, CC2D1A, GPC1, ANTKMT, CBY1, ICA1, PTPN1, MRM1, E2F2, IL1R1, ZNF215, GAS6, PDE12, ZNHIT2, CLCA4, CNGA1, NPVF, GJA3, GNA15, PLEKHM2, H2BC3,
PPP1R15A, JMJD4, TPBG, TDRD12, TFPI2, PTEN, RGS18, TRPC4, SDCBP, LRRC2, LPCAT4, ZFAND5, SYT17, PDE6B, RADX, SURF2, GPKOW, IFT54, COQ10B, MARK1, SERPINB2, MMP23B, KLF7, NENF, YIPF1,
ABCC1, PRAF2, THAP4, KNL1, ZBTB7C, HYOU1, BPGM, PAF1, ZNF557, OR1E1, HCN4, MSX2, PTPRT, TNFRSF17, LZTR1, IAPP, VEGFC, RNLS, QTMAN, FAM50B, FJX1, FGF5, PANX1, STOML1, FBXO41,
TFAP2A, UTP25, DNAJC6, RFTN1, FAU, CCT6B, ZNF157, ACVRL1, PTHLH, MOGS, LPAR1, IL1B, TSR3, SMIM40, TMEM127, KIF24, EFHC2, GABBR2, CNKSR2, CHRNB4, GPR37L1, TGFB1I1, EGR3, C5AR1, ACP2,
EEF1A2, MOBP, PPP2R5A, SYT5, PPP1R13B, GRIK3, SUPT5H, PRRG2, EHF, TMEM140, OAT, SLC5A12, CTSK, ZNF112, EIF5A2, ADAM9, CCDC121, MS4A12, FSHR, MEF2B, CBARP, UBN1, MTCH1, NME3, GPR63,
BRWD1, PRDM9, VAC14, FABP6, KCNS3, BAD, GRIK4, RUNDC3A, MUC2, SHISAL1, ATG14, EPHB6, PPIAL4H, MMP27, GNL1, TMEM156, MSRA, KIF1A, SIM1, MON1B, DHRS9, KALRN, MROH9, PIP5K1C, OMG,
MMP24OS, NDUFAF5, JPH3, FKRP, CA2, ZBTB17, EXT1, KIFBP, TRIP6, EPN3, MLLT11, MOSPD1, VOPP1, SIRT4, ADAMTS8, IL11, MGAT4C, AANAT, TAS2R13, TP53BP2, BET1L, B3GALT5, BASP1, ZBED2, RFPL1,
TRIM39-RPP21, STEAP1B, GTPBP10, AQP8, ACOXL, ENTPD3, CYP7B1, CYTIP, HESX1, PFKP, RGL2, CD52, SIGLEC8, ERVMER34-1, ELOA2, AREG, ZNF304, OPN1MW3, SLC25A30, ULK1, KLF9, IFT57, CALB2, PRKRIP1, RGPD1,
TSPAN2, BCAR3, PADI4, FGF12, CD86, USH2A, PEX6, CCRL2, CFAP43, ERCC1, CRYBA2, FOLR3, OR2J2, ANKS1B, CCL1, CDADC1, GUCY2F, SPAG8, VWA5A, MINAR1, PROCR, SNAI1, PIBF1, GRM5, PLD3,
OR11A1, POU2F3, CYP24A1, LRRC42, HOXB3, INA, SLC30A4, IQSEC3, SLC4A3, IGFBP3, GNRH1, MADD, CD81, TAF1C, CNKSR1, ZNF34, LILRB2, TCEAL9, GBE1, PDE6C, IFI6, RNF115, LAMB4, ST8SIA5, PFKFB3,
BTG4, NPHP1, PCDH11X, CDK5, CLN8, CTSZ, FBXL18, BCL2L2, SPTA1, AKTIP, GCC1, GULP1, ADRA1B, TRIM68, YEATS2, DUSP8, VSIG10, AIFM2, PCDHGA5, SPATA1, ESM1, SPACA1, CFAP68, GIT1, TMSB15C,
MAPRE3, CAMSAP2, LIF, LMO4, SEMG2, PLEKHA1, BMP2K, CLIC2, EMC3, KLHL18, RECK, CEBPE, PRAMEF13, ZNF562, ADCYAP1, FOXO1, CTIF, RHOQ, HOXD12, MAP1S, KCNH6, KRT81, CDKN2A, AGAP2, LRRC8B,
HBEGF, ZYX, PITPNM3, KCTD2, STAP1, GRIK1, S1PR1, DYNLT1, MTRF1L, DNAJA3, HLA-F, IRF7, LIMK1, ZNF613, OR2W1, SLC6A9, TWIST1, TLL2, BCO1, CD63, GRAMD1C, FBN2, CYP17A1, ZNF410, RAPGEF4,
HDAC7, CYB5R1, ADAM29, SLC39A1, CCL8, CYRIA, TCP10L, PACS1, CNPY4, ZBTB7A, SPIN2A, ARL15, TEX11, DAGLA, GALNT14, FOXD3, NOX3, SPINT2, SLC31A2, DYRK3, IL12RB1, CBX4, PCDHGA11, SGK1, MAP3K11,
ZNF221, CDK5R2, ARHGAP9, BLNK, ENAH, PLPP2, IL10, PLCH2, VPS35L, AKAP5, PRR14, DEDD, TSBP1, MYO15A, WBP2, TNIP3, PF4V1, UFC1, LY6H, VASP, AUP1, IFNA5, CREB3L4, PBOV1, HIPK2

Decreased expression (1000):
APOH, APOA2, PECR, S100P, PDLIM1, C5, PROS1, RPS4Y1, KIF20A, CCNA2, FDFT1, MCM3, B4GAT1, HMGA2, PLK1, TOP2A, ITIH2, DLGAP5, HMMR, AHSG, NNT, ADI1, BIRC5, IGF2, FBF1,
MGST2, HADH, PCCB, APOM, SERPINA7, TPX2, EZH2, FKBP3, SOAT2, SPC25, MAD2L1, ASGR1, CCDC85C, GPC3, A1CF, KIF4A, CENPA, SLC37A4, ISOC1, ADH5, DMAC2L, APOA1, NIPSNAP1, HPD, KIF15,
SERPIND1, ODAM, CARHSP1, SRSF3, MBNL3, ASGR2, ASF1B, AMBP, PSME2, RNASE4, MCM10, CCNB2, SLC5A6, PDSS1, POLR1A, IL17RB, GYG2, KIF18B, DHFR, CDC25C, RPS6KA3, SPDL1, APOC3, PSMD10, CPVL,
COMMD10, CPB2, EML4, CDC20, SLC27A2, SERPINC1, PTTG1, VIL1, LYZ, PGC, HSPD1, CD320, PIPOX, COQ3, ATP5MF, PCBD1, AKR1D1, GALE, UQCR10, RELN, EHHADH, KHK, UPK3A, CDCA3, MCM5,
AGMAT, DENND1C, DUSP9, FABP1, RAB4A, HIBCH, ASH2L, ALDH1A1, LGR5, TYR, SEC23A, AIFM1, VDAC1, SLC25A13, POLA1, APOB, SUPT16H, TF, PDZK1, ALAD, HMGB2, RFC2, NUBPL, PSME1, DCK,
GLDC, NUP210, FAM184A, CENPE, KANK1, PBK, ENDOG, HJURP, OIP5, SULT2A1, ARID3B, TDP1, DDC, GMDS, QPRT, GPHN, PRC1, CDH2, MYLK, ASB9, PAH, EPB41L2, RPS15A, AURKA, C4BPB,
RPS5, LOC112694756, ANAPC1, AGXT, ATP5F1A, CA5A, TTK, H2AZ2, HACD2, HSD17B7, HMGCS1, XRCC5, LANCL1, TROAP, SUMO4, HSPB2, RGN, NEK2, UXT, TIA1, ECHDC1, SLC41A3, MCCC2, TRMT5, ACTC1,
HMGCR, CDKN3, SUV39H1, UQCRC2, SPAG5, CDC45, SRP9, RMI1, PEBP1, ADH6, GIPC2, PARP1, OSGEPL1, PCYT2, LBR, GATA4, NPC1L1, CSTF3, PUM2, DHCR7, STMN1, CHURC1-FNTB, LSM6, ANG, MTTP,
RPL11, PRMT1, PPA2, FOXRED2, SRSF2, PDE3B, REEP4, SNRPF, GSTT1, TAF9B, NCAPH, IFNA13, RBM14-RBM4, HNRNPA2B1, PRR3, RACGAP1, SEMA4G, ZBTB24, GRSF1, MTARC1, FKTN, PIMREG, GTF2H5, ABCG5, HLF,
SDHD, TFB1M, RPL37, MRPL3, MSMO1, SORD, SERPINA4, VRK1, MSH3, COX7C, ACY1, IARS2, ORM2, GALK1, VPS52, TTR, CER1, ATP6V1B2, F7, NARS2, GAS2, CASQ2, GCDH, ATAD2, LIME1,
CXADR, GINS2, SH3D19, NSMCE4A, GDF7, DCPH1, HDAC2, RPS27, POGLUT1, CDK1, CFI, HNRNPA3, PIGF, CDC23, NCBP2, ATF7IP2, ATP5F1B, S100B, CAMKMT, TRIP13, EHBP1, NHERF1, SNX5, PHKB, FGL1,
RNF144A, DECR1, LY86, SYT2, POLR2B, MAP3K4, EXO1, RBMX, C3, GJB1, AVPR1B, PYGL, IGSF1, FGA, MRPL23, SSUH2, NDUFA8, MYCBP, CA14, PHOSPHO2-KLHL23, AKAP7, NUP37, PDHB, HSDL2, CEP85,
COQ2, SERPINF2, ORC6, APEH, SRSF1, MTCH2, ANP32B, FRS2, MAT1A, U2SURP, ELOVL2, PRKCB, RPL9, UBE2N, ANAPC15, SERPINF1, RBP4, MRPL33, ARGLU1, PLAC8, NUP160, KANSL1, SKIC8, SNRPA, SCD,
RPL12, LYSET, CARMIL1, CAPRIN1, CDCA4, ABAT, MRPL48, CDCA8, FOXA2, ALDH7A1, RFC3, CPNE2, ANKRD10, RMND1, RPS10, KIF11, MBL2, MRPS7, TACC3, CDK4, RPS13, NUP133, SLC17A2, KIF2C, PAAF1,
CCL16, KCNA5, FAM20B, RPS7, DBF4, PSMG1, RPL30, PCYOX1, GJD2, MRPL42, ELAVL1, AGR2, PMPCA, LRRC20, CD207, HNRNPM, HSPE1, ECHS1, TBCA, MAGED1, NDUFB6, SIAH2, SRSF7, GTF2A2, PM20D1,
HEATR1, HDDC2, CRLF1, RPS3A, HNRNPD, PPIA, CETN3, SHCBP1, MRS2, CKB, XPO1, MLANA, POTEF, ATXN7L1, ZNF443, DECR2, CBR4, NASP, MSL2, ACADSB, TMEM97, TSPAN8, CYP27A1, DHCR24, APOE,
HDAC1, RPL27A, POLE2, TSPAN6, PPARGC1A, NDUFA7, DNMT3B, ASTN2, BAHCC1, BANF1, VTN, CETN2, TBC1D4, HMGN2, MAP3K19, SERPINA10, KIF14, MRPL19, ZNF266, NDC80, METTL17, SASH3, CTSV, GAA, PTCD3,
ASPSCR1, MTREX, RPS8, ACSS3, SPTLC1, FANCC, TARBP1, PTGDS, DDB2, FER, BLM, TESC, SLCO2B1, BRCC3, MAPKAP1, PSMA6, RBBP4, NXT2, ASPM, BLVRA, HOXC8, EEF1A1, MTHFD1, SCML2, ELP4,
HNRNPR, NCOA4, LIN7C, CD99, INPP5A, NUP43, PSMA3, BST2, RPL39, AK4, TMEM267, SEMA4D, KYAT1, MDH1, OCRL, LSM4, DPYSL2, ACTA1, NDUFC1, NR0B2, RPL23A, ZXDC, PPID, STX17, FTCD,
FZD7, FGB, TRA2B, ABCE1, PDK3, AIMP1, HGH1, RPS4X, ZNF552, CNOT1, SLC25A40, GEMIN2, ABCC6, CCND1, RPS23, SLC43A1, ATAD2B, TUBGCP4, UQCRC1, TMX1, RPS18, CDC6, RPS29, RSU1, PCDHB3,
NELFB, CASP3, RPL36A, RCOR1, TOP2B, SAA4, IQGAP2, ATP5ME, HMGB1, PFAS, POP5, KLK12, RPL41, CD46, LDLR, HAUS4, ASCC3, CALCA, SEC31A, LARS1, MPHOSPH9, RPS15, RPLP1, HMG20A, TOX3,
AUH, ZNF134, RAB20, PHACTR2, RPL21, NCAPD3, RPS19, GUF1, ANP32A, EPHX2, DGAT1, RPS17, FGF17, GSTA4, PNN, ABT1, FBXO5, LGALS3BP, PPT2, HPR, HADHA, LCAT, PDE6G, EIF4E, ZMYM3,
ASAH1, MDC1, LAMB1, RPL27, BCKDHA, RPL18A, PDLIM2, C2CD5, RPL6, MAN2B1, TFDP1, ANKRD17, PLK4, COQ7, TRIM24, CPED1, NREP, UBE2C, MPC2, DSN1, ABCD1, AKR7A2, TEFM, HAAO, RPL19,
ZWILCH, ZMYND11, C1GALT1C1, MELK, BCKDHB, CENPU, QDPR, HDAC3, MRPS30, IL1RAP, APBA1, TECR, CSE1L, PARP4, MRPS27, SNRPN, MRPL35, HS2ST1, SPOUT1, TBC1D5, SORL1, TRIM28, GIN1, TIMM17B, RPLP0,
GATD3, ILK, SLC22A3, ATRAID, ZNF280A, ATP7B, CTSC, OCEL1, ALDH4A1, CCNG1, DCAF11, PLA2G2A, CLTC, SCML1, DCTN5, DLAT, LRBA, DHX29, SNX24, ARL6IP4, PAICS, EIF5, UTP20, ARID3A, POLK,
GPR52, DBR1, PRMT7, ALG8, MKI67, ERO1A, ANKFY1, HNRNPDL, GRID1, PPP2R5D, PNPLA3, PYCR1, RHBG, GTPBP3, SULT1E1, NCAPD2, CHKA, DDX46, PHGDH, RPL32, PARP2, CDK7, BCLAF1, RPL8, RIOK2,
HSD17B8, TIMM13, CAPNS1, NOAZFP, CTPS1, OXSM, MRPL12, DGKH, CENPM, PPP2R2A, NLRP4, PIGO, TP53, ZNF556, UGGT1, ERC1, KDM1A, DCTN4, PRPF8, HDHD3, LSM5, MOCS2, GTSE1, GLUL, RPL13A,
IPO5, KRT10, LRP5, KDELR2, INTS12, NDUFS3, DUT, SEC13, GGH, PPP1CA, CEBPA, TKFC, RPL7A, ARB2A, GYS1, RPS12, SIRAL2, EVL, LCMT2, ATP5PD, TCTN2, THYN1, NFKBIA, NDRG3, ITGB2,
DBI, NUDT1, FAM110A, TTF2, MRPL39, HNRNPH2, IVD, GDI2, UGT2B28, ZNF587, DTL, APIP, PRPSAP1, NPR2, F2R, CDK19, SLC7A6, TOMM6, MCM7, BZW1, ANXA5, KDM3B, CD2, FZD4, NAT10,
HEATR3, RPS27A, SEPHS1, RCOR3, CNNM3, PDHA1, PRPF39, TFF1, TMEM38B, CHPT1, PIK3R4, NUP205, CIDEB, TTC31, NEMF, PTBP1, ENOPH1, PIGZ, ACBD4, EWSR1, PPP6C, PFKFB1, ARL10, LSM2, YEATS4,
ACOT2, NISCH, BRIX1, ORM1, SARS2, DDHD2, EDF1, CKAP5, HSPA4L, LGALS14, SHMT1, SLC2A4RG, RPH3A, LMNB1, DHRS4, SNRPC, CHEK2, PPP1CC, TMEM135, SLC35H1, COX5A, SULT2B1, PSIP1, USP8, ABHD14A,
TRAPPC2L, CPNE1, NSDHL, SINHCAF, HLTF, MARCHF7, ELP5, DDR2, TBCE, ATP1B1, KIF20B, LDAH, ABCB4, LAIR2, ARSL, CD7, NR1I2, HNMT, GLRX5, AGPAT3, TSFM, PISD, MIS18A, GGT5, AP3B1,
XPO7, NELFCD, ALDH1B1, SPINK5, ACOX2, SERPINA5, PDSS2, NDUFA3, UTRN, PCBP4, FASTKD1, SLC11A2, SERINC5, RPL35, DCLRE1A, ICE2, BPHL, NUSAP1, SLC2A9, MADCAM1, CPSF6, DNPH1, RABEPK, PCLAF, DXO,
S100A1, CEP55, MPZ, MRPS2, SCAMP2, ALX1, SLC30A10, DDX5, SERBP1, PSMC6, RAB33B, TASP1, PAXIP1, C8A, NEIL3, CKAP2, CD164, GGA2, CD5, MAP3K1, USP1, ST8SIA1, CARS2, CYP4F12, COBLL1,
ERBB3, MYL5, POGLUT2, CHCHD3, NPM1, NIF3L1, TGM1, IMPA2, ATP5PF, CHRNA5, SDHAF3, GSTCD, NDUFB1, RPL3, MACROH2A2, PLA2G2D, TMED7, LRIG3, NDUFA10, SLC25A10, L2HGDH, PITRM1, NUP88, DLK1, AKR1A1,
IL2RG, RPL29, SKIC3, PLEKHB1, CCNB1, ANAPC10, ALG9, GAPDH, POLE3, RPIA, RASSF4, CTSH, MRPL34, SDHB, METTL8, TMPO, IMMT, SRSF9, NAAA, EXOSC9, G3BP1, SUZ12, ADGRG2, FPGS, HMGN3,
RAD54L, COMMD1, TNS2, ABITRAM, RPL36AL, GAMT, ZNF211, SCCPDH, BCAS3, GPBP1L1, NMD3, FAM169A, ADGRA3, UBE2NL, TRMT11, ZDHHC6, TIMM10B, UBA2, RAB32, FBLN5, SLC17A1, AZIN2, SENP2, HNRNPU, CDKN2C,
LIPC, KIF23, AMT, SLC19A2, MAPK6, SLC35A5, NME4, GNPAT, PROX1, COL9A3, RBX1, EXOC5, MRPL17, CPAP, AGPAT1, IBTK, NUP107, GOLPH3, PMF1-BGLAP, ATP5MC3, RPL3L, RPL7, PDIA6, CYP51A1, SLCO1B3,
APOC2, NDUFB3, SESN1, PCNA, NUDT6, TMEM131L, MRPS18B, AMACR, NONO, ENTR1, POU2F1, ANAPC5, AAAS, CABIN1, SUMO2, URM1, TPT1, VKORC1, MTUS1, ACTG2, CEP43, EEF1AKMT4-ECE2, NEDD8, KIF18A, TUBGCP3,
C4A, COMMD3-BMI1, THOC7, PLCG1, OAZ1, ATP6V0E2, LGR4, ESRP2, SHQ1, PRL, TRIM26, HACD1, RPS24, SNRNP25, SPTAN1, RPS16, MTIF2, RPS2, PTGES3, REV3L, CETP, CEBPZ, NPY1R, ZAP70, MRPL44
